Asthma Airway smooth muscle GSE58434
Homo sapiens, Enrichr library RNA-Seq Disease Gene and Drug Signatures from GEO

Study: GSE58434
Set type: genes differentially expressed between conditions of a GEO RNA-seq study
Resource: http://www.ncbi.nlm.nih.gov/geo/

Up-regulated or higher (496):
ANXA5, SNRNP70, LRRN4CL, RAB3B, GABARAPL1, PPIB, RTL8C, LRP10, VAT1, DKK3, P4HB, PPDPF, MIF, TNXB, SMURF2, LDLR, LIMA1, AKR1B1, TUBA1C, LMNA, YWHAG, S1PR3, SKP1, ACTR2, RPS2,
GUK1, PGK1, CTSK, TUBB, PERP, SERINC2, SOD2, RHOC, EIF4G1, TUBA1A, NDST1, WNT5A, MT-CYB, MGAT5, COL12A1, F3, RPLP1, BSG, SPTAN1, CCL2, PALM2AKAP2, ACAN, HDGF, CSNK1A1, ICMT,
TRPA1, AHNAK, RAB7A, EIF3A, MTRNR2L8, CYB5R3, FGFR1, CALM3, PXN, HNRNPC, CERCAM, UCHL1, EIF4A2, THY1, PLIN3, LRPAP1, MMP14, GAS6, RCAN1, PGAM1, SCARB2, ITGA2, NRP1, TMSB4X, TPD52L2,
F2R, NIBAN2, ADGRD1, PFN1, NFATC4, ANXA11, HSPA5, PPP2R1A, CD81, UBB, FLRT2, PRNP, MAN1A1, MTCO1P12, ALDOA, XRCC6, CD99, KDELR2, SND1, CD63, CTSZ, TPM2, SELENOM, MT-ND5, NT5E,
MMP3, NQO1, NME2, NOMO2, EIF5A, CD46, OAZ1, MT-ATP8, TMEM176B, CSDE1, CAV1, RCN3, MTRNR2L12, ARF1, EHD2, ASS1, RNH1, ADAM9, C3, RPL9P8, CNN3, TUBB4B, SHISA5, APLP2, HAPLN1,
VIM, TMEM47, TPM3, SYNPO2, CFH, PLD3, MASP1, CTSD, SH3BGRL3, STAT1, PALM, GPC1, IGF2R, MGST1, CD248, CAVIN1, SRPX, ALCAM, ACSL4, RPN2, CAPN2, CANX, MT-ND2, PGRMC1, PALLD,
AP2A1, CKAP4, RPLP0, MYO1C, CD9, POSTN, MTATP6P1, CCNL2, PRDX1, PHLDA1, ACSL3, TGFBI, MTPN, VASN, RPL41, PDCD6IP, RPS18, MAP1A, ANGPTL2, RPL6, DSEL, RAB13, TMED9, ERGIC1, RAB1B,
LEPROT, PSG5, PRKAR1A, G6PD, LY6E, SERF2, HMGA1, LENG8, RAI14, FASN, SERPINH1, MT-ND4, TMSB10, ARPC1B, FADS2, ATP2B4, ENG, GNB1, ITGA7, PABPC4, RPS17, MAP4, LGALS3BP, CALU, EDIL3,
HSPA9, CTSB, GPI, ADAMTS5, CHRM2, SFRP4, RPL7A, CFB, RPS6, BDKRB2, ADH1B, BASP1, DCTN1, LOX, FUS, TXN, MT-CO2, TXNDC5, STAT6, ITGB1, PDE5A, SLC2A1, S100A4, TGFBR2, ATP6V0E1,
MYL6, PHLDB1, TNFAIP2, ARL6IP5, PKM, RPSA, PTGS1, EPDR1, B2M, RPL35, AP2M1, DCBLD2, COL18A1, LAMP1, MT-CO1, SPON2, GRN, EFEMP2, COX6A1, MSN, RRAS, CST3, MAPK3, HNRNPA1, HINT1,
DBN1, AOX1, RAN, PDIA6, RPL27A, EMP3, PSMD2, PLOD1, ADAM33, CLTC, RPS12, MT2A, CLDN11, PCYOX1, TPT1, PGD, OAF, EWSR1, RND3, PLEC, PODN, TUBA1B, PIEZO1, FLNC, POLR2A,
CD151, VAMP3, FBN2, ECE1, FRMD6, GAPDH, HSPB6, IGFBP7, CALM1, RAD23B, KPNA2, PRRC2A, SERINC3, MXRA8, PLOD3, SPTBN1, ENO1, AKR1C2, RCN1, HSPA1B, MLF2, OPTN, SEMA3C, IGFBP6, TUSC3,
CDK2AP1, IFI6, ACADVL, GANAB, S100A10, TNFAIP6, BEX3, TSPO, HNRNPK, ECM1, CFL1, NFE2L1, DYNC1H1, NABP1, MAP1B, DDR2, ANXA1, PRDX6, HSPA8, FTH1, IGFBP4, DCN, LGALS1, UBC, CTSL,
CLIC1, HSP90AA1, ARPC2, CRABP2, APOL1, DRAP1, IGF2, COL8A1, PAPSS2, RPS28, CDC50A, PLAU, MYOF, TNFRSF1A, FUCA2, MRFAP1, CDKN1A, DDOST, RRBP1, ANXA2, SQSTM1, SHC1, DDX5, LAPTM4A, EMP1,
SERINC1, POLR2L, SRRM2, PFDN5, GCLM, SERPINE1, GNAS, EXT1, ANPEP, CAPNS1, LAMC1, CREB3L1, HNRNPM, RANGAP1, TIMP1, ATP5F1B, NOMO1, RPL8, RTN4, CTNNB1, FST, CALM2, EIF4G2, KIF1C, CD68,
GPX1, NUCLEOLIN, CHPF, PAPPA, UBA1, CTSC, APOE, HLA-A, ARHGDIA, KITLG, RGMB, PAM, TMBIM1, RPL28, CTTN, PSG4, ADH5, CORO1C, YWHAQ, EIF5B, LOXL1, GTF2I, ABLIM3, PRKCSH, CFD,
EPB41L2, HSP90B1, HIF1A, MGAT4B, NME4, SEMA3A, PLAT, CLEC3B, DAG1, NUCB1, GRINA, MGLL, PTGDS, SDCBP, TAPBP, ACTR3, TRIOBP, TMED2, TNC, S100A11, TAGLN2, TMTC1, PLPP3, ADAMTSL4, HSP90AB1,
MVP, DDX24, TWIST2, LUM, LAMB2, CHN1, CALR, TMEM158, MMP1, HNRNPU, LTBP2, ARF4, HSPA1A, TXNRD1, FTL, TIMP2, CTSA, FKBP1A, YBX1, TNFRSF11B, MFGE8, MLEC, TMEM230, TMBIM6, ACKR3,
FKBP9, MYDGF, FBLN2, EIF4A1, PABPC1, RHOA, TAX1BP3, PPIA, HNRNPA2B1, PRSS23, GNAI2, MFAP5, PTX3, PEA15, CD59, ATP6V0C, LRRC32, EID1, YWHAE, VCP, SARAF, SURF4, NIPAL3, EEF1B2, PEBP1,
SDF4, CCND1, FKBP8, TKT, AHNAK2, CAP1, CSTB, GASK1B, RPL13A, MARCKS, SERPINE2, CLIC4, PDIA3, AKR1C1, TP53I11, SETD7, S100A6, USP53, NES, ASPH, COTL1

Down-regulated or lower (498):
ABCA1, ABCG1, ABI3BP, AC010970, ACTA2, ACTB, ACTG1, ACTG2, ACTN1, ACTN4, ADA2, ADAM12, ADAM19, ADAMTS1, ADAMTS15, ADAMTS2, ADAMTSL1, ADARB1, ADCY3, ADCY9, ADGRA2, AEBP1, AFAP1, AGT, AHRR,
AKAP12, AKR1C3, ALDH1B1, ALDH1L2, ALDH2, AMOTL2, ANGPT1, ANO1, ANO6, ANTXR1, AOC3, APP, APPL2, ARHGEF10, ARHGEF12, ARID5B, ARNT2, ASAP2, ASPN, ATF4, ATF5, ATP1A1, ATP1A2, ATP8B2, AZI2,
B4GALNT4, BACE2, BCAT1, BGN, BICC1, BMPR2, BNC2, BNIP3L, BOK, BTBD3, C1orf198, C1R, C1S, CABLES1, CALD1, CAMK2N1, CASS4, CCDC50, CCDC80, CCKAR, CCN1, CCN2, CCN4, CCNG1, CCNI,
CCNL1, CD302, CDC42EP3, CDH11, CDH13, CEBPD, CELF2, CEMIP, CERK, CLCN4, CLU, CNN1, CNN2, COBLL1, COL14A1, COL15A1, COL1A1, COL1A2, COL3A1, COL4A1, COL4A2, COL5A1, COL5A2, COL6A1, COL6A2,
COL6A3, COLEC12, CPD, CPE, CPM, CRTC3, CSRP1, CSRP2, CTDSP2, CTHRC1, CXCL12, CYBRD1, CYGB, CYP27A1, CYTH3, DAAM2, DAB2IP, DACT1, DCHS1, DDIT4, DENND2B, DENND4C, DEPP1, DHRS3, DIRAS1,
DISP2, DIXDC1, DLC1, DMKN, DSE, DUSP1, DUSP5, EEF1A1, EEF1G, EEF2, EFEMP1, EFR3A, EGR1, EGR2, EGR3, EHD3, EIF1, EIF3C, EIF3E, EIF3F, EIF3H, EIF3L, EIF4B, ELL2, ELN,
EMILIN1, EML1, ENTPD1, EPAS1, ERAP2, ERRFI1, ETS2, EVC, FAM107B, FAM20C, FBLIM1, FBN1, FBXO32, FERMT2, FHL2, FLNA, FN1, FNDC1, FOS, FOSL2, FOXF2, FOXN3, FOXO3, FOXP1, FSTL1,
FZD7, GAB1, GABARAP, GALNT16, GDF10, GDF5, GEM, GFRA1, GNS, GPC6, GPNMB, GPR153, GPX3, GPX4, GREM1, GRIA1, GSTT1, GYPC, H6PD, HCG4P5, HDAC5, HECTD1, HIP1, HIPK3, HLA-B,
HLA-C, HMCN1, HMOX1, HR, HSPG2, HTRA1, ID2, IER2, IER3, IFITM2, IGF1R, IGFBP3, IL17RA, IL1R1, IL6ST, IRAG1, IRF2BP2, IRF2BPL, IRS1, IRS2, ITGA1, ITGA11, ITGA3, ITGA8, ITGB5,
ITGBL1, ITM2C, JUNB, KANK2, KCTD12, KCTD20, KIF26B, KIRREL1, KLF2, KLF6, KLF9, LAMB1, LATS2, LBH, LDB2, LGALS3, LIMS1, LITAF, LMCD1, LMO4, LMOD1, LOC102724560, LOXL2, LRP1, LRP5,
LRRFIP1, LTBP1, LTBP4, LYNX1, MAGED4, MAMLD1, MAN2B1, MAP3K8, MAP4K4, MATN2, MBP, MDGA1, MDK, MED13L, MEIS2, MFAP4, MFF, MICAL2, MLXIP, MMP2, MN1, MOXD1, MPRIP, MRC2, MSRB3,
MT-ATP6, MT-CO3, MT-ND3, MT-ND4L, MTCL1, MTSS2, MXI1, MXRA7, MYADM, MYH10, MYH11, MYH9, MYO10, MYO1D, NAP1L1, NBL1, NCOR2, NDRG1, NEDD4L, NEDD9, NEGR1, NEK6, NFIL3, NFIX, NFKBIZ,
NFYB, NIBAN1, NID1, NID2, NNMT, NOP53, NOTCH3, NPIPA1, NR2F2, NR3C1, NR4A1, NREP, NRP2, NSA2, NTN4, NUDT4, NUMBL, NXN, OGN, OLFML2A, OLFML3, OSBPL1A, OSBPL8, PBX1, PCBP2,
PCDH18, PCDHGB5, PCOLCE, PCSK7, PDGFD, PDP1, PDXK, PDZRN3, PEAK1, PFKFB3, PFKP, PGM5, PHLDB2, PI16, PIM1, PITX1, PKD1P5, PLSCR1, PLTP, PLXNB2, PLXNC1, PMP22, PPP1R12B, PPP1R15A, PPP1R15B,
PPP1R3C, PRKCI, PRRX1, PRSS12, PSAP, PSAT1, PTEN, PTGIS, PTGS2, PTK7, PTMA, PTN, PTPN13, PTPRD, PXDN, PXK, QARS, QSOX1, RACK1, RALBP1, RANBP9, RAP2B, RARRES1, RASA4, RBM15B,
RERE, RFTN1, RHOB, RHOBTB3, RIN3, RP11-1212A22, RP11-572P18, RP11-577H5, RPL11, RPL13, RPL15, RPL3, RPL32, RPL4, RPL5, RPL9, RPS11, RPS14, RPS15A, RPS16, RPS23, RPS24, RPS27, RPS3A, RPS4X,
RPS4Y1, RPS6KA2, RPS9, SARS1, SBF2, SCN7A, SDC4, SECTM1, SEL1L3, SELENOP, SEMA5A, SERPINA3, SERPINF1, SETBP1, SFRP1, SGK1, SH3BGRL, SH3BP4, SH3BP5, SHC2, SHMT2, SIRPA, SLC2A3, SLC38A1, SLC38A2,
SLC40A1, SLC43A3, SLC44A1, SLC4A7, SLC6A9, SLC7A5, SLIT2, SLIT3, SMPDL3A, SMS, SNAI2, SNX18, SNX9, SOCS3, SOCS5, SPARC, SPOCK1, SRF, SRSF6, SSH1, SSPN, ST3GAL1, STAT2, STOM, STXBP5,
SULF1, SVEP1, SYNC, SYNPO, TAGLN, TBC1D2B, TBX2, TBX4, TCEA1, TCTN3, TGFBR1, TGM2, THBS1, THBS2, THSD4, TIMP3, TINAGL1, TLE3, TLN1, TMEM119, TMEM130, TMEM200A, TNFAIP8, TNRC18, TPM1,
TPM4, TRAM1, TRIB3, TSPAN9, TTC3, TWSG1, TXNIP, UNC5B, VEGFA, VGLL3, VGLL4, VLDLR, VSIR, WARS1, WASHC2A, XPOT, YBX3, ZBTB38, ZNF106, ZNF281, ZNF395, ZNF532, ZRANB1
